Organism: Homo sapiens
Source: Harmonizome dataset LINCS L1000 CMAP CRISPR Knockout Consensus Signatures
Set type: gene perturbation
Association: gene-gene associations by differential expression of gene A following perturbation of gene B
Measurement: gene expression by L1000 assay

Increased expression (250):
IGFBP2, XPO7, RPS4Y1, NME4, COG7, WT1, SCGB1A1, CRABP2, COPS7A, EIF1AY, LDOC1, SLC47A1, COL4A5, PRPF4, TACSTD2, PNMA8A, MEIS2, ESR1, SLC2A4RG, VTCN1, AKR1B1, MLF2, EMX2, EPHX1, SPON1,
E2F2, S100A8, FOLR1, BBOX1, SORL1, ALDH7A1, ACP3, DEFB1, TNS1, PRAME, ARID1A, ANPEP, ALDH4A1, MUC16, G6PD, TLN1, IL27RA, PRKCA, GANAB, PAK1, FJX1, FASN, PHB2, NR2F1, KRT15,
BCAT2, PDGFC, ZNF395, SNCA, MSLN, CELSR1, LRIG1, SIRT3, ZDHHC4, IFITM3, TAPBP, PCGF2, HLA-DQA1, P4HB, ABCC4, KDM5D, CAPNS1, ITGA4, BIRC5, YKT6, NXN, CAPZB, BPGM, COL4A6, B4GALT5,
PGD, TRIM28, ATP2B4, ENO2, BCHE, HOXB2, AGRN, PRTN3, KRT5, AQP3, FOXM1, OGDH, CX3CL1, S100A9, GNAS, WFDC2, PLAAT1, MAZ, CSTA, SFTPD, DENND2B, ERBB4, KLK3, H2AC25, MLEC,
TARBP1, AKR7A2, NQO1, RAPSN, TTC3, POLR2L, HMG20B, NUCB1, OGFOD3, PIEZO1, DMTN, DEGS1, CETN2, FAM149A, IFITM2, SCNN1A, TM7SF2, CXCL11, METRN, ARG2, UNC13B, MNDA, SLC15A2, P3H2, CHKB,
GRIA2, MED22, KLK2, CS, IDH2, ACACA, SLC25A1, NKG7, PEG10, STUB1, CNPY3, GREB1, AZU1, ECHDC2, MMP7, CCNA1, KCTD12, PRPF8, KIF20A, EIF2AK2, RNF41, MACF1, CRYBG1, OS9, RERE,
CCR2, PRSS21, MSMO1, HOXC10, POMZP3, PKM, MAGED1, NLGN1, DPM3, TFCP2, KRT14, HNRNPUL1, CCL2, PTMS, ALOX5AP, KLK11, KLK7, CIT, BCR, IGLL1, MEIS1, SFTPB, ALDH5A1, NDRG3, ARL3,
IPO13, NYNRIN, SLCO4C1, SMARCA4, SDHAF3, LTBP2, LCN2, PLCB3, ANP32A, GUCY1B1, PLCB1, APMAP, DIRAS3, MARCHF8, DEAF1, NOX4, EHMT2, ADAMTS1, APPL1, LPCAT1, XCL1, TGM2, LTA4H, TBL1X, TSPAN12,
UCHL1, ELP5, MYCL, CDC42BPB, TRPS1, LGR5, RAI2, KCNN2, GYPC, SUOX, MICAL3, PATZ1, SLC34A2, APLP2, UNC119B, MAD1L1, SLC22A4, NAPA, PRF1, MRPS2, DBP, NETO2, VANGL1, PITPNC1, FCER1A,
GCAT, FBN2, HMGCR, ROGDI, KDELR1, ESM1, GALNT14, ASRGL1, CADM4, DNM1, UBAC1, NPY, ME3, OLR1, ABCB6, GRB7, CD9, CUX2, PKP4, CSK, DOCK10, SF3B3, SLC25A11, CRYM, AMMECR1

Decreased expression (250):
S100P, SPINK1, HSD17B2, IFI27, ATF3, CHAC1, F2RL1, CEACAM5, GPX2, ACKR3, SERPINB5, ADM, TSPAN8, LGALS4, SNAI2, LUM, GCH1, FABP4, TFF3, HEPH, FA2H, DKK1, PRSS3, DCN, CXCL13,
HK2, ABHD3, GREM1, EIF5, ABCA8, ELF1, CCNA2, COL14A1, POU2AF1, SLC26A3, ISG15, DNAJA3, RND3, CEACAM6, HSPA1A, HMGCS2, MT1M, G0S2, POSTN, PLA2G2A, ARL14, DDX21, PLAAT3, CDKN1A, CILP,
ISG20, BIRC3, ENPP1, DOCK9, MTUS1, COL6A3, ITPR3, CLTB, IFI6, ANXA10, ADH1B, AGR2, LXN, SFRP4, TAGLN, IMPA1, GULP1, SLC38A1, SWAP70, BMP2, VNN1, HSPA6, NEAT1, PLIN2, XIC,
TFF2, SEMA6A, ZNF281, RTN2, GCNT3, MIR22HG, CDH17, CXCL12, PLS3, CXCL14, AKR1B10, SLC38A2, FABP5, MARCKS, GBP2, DDIT3, CTSE, TMEM70, MMD, CHMP2B, IGF2BP3, KRT20, GPA33, MFAP5, SLN,
EPS8L3, THBS2, RHOBTB3, ACTA1, COL15A1, MYBPC1, PLPP1, ADRA2A, CEACAM1, TFRC, CXCL8, FOXO1, HSPH1, PKIA, DHRS2, FN1, SAT1, ADIRF, ASPN, ID1, ANK2, HERPUD1, BCL10, TCP1, TM4SF4,
ANXA5, RAB9A, GTF2B, OLFML2A, NUDT9, BCAS1, ADGRG2, SCD5, GPM6B, RPS6KA5, SERINC1, TUBB2B, LCP1, NPY1R, OPHN1, JAM3, HSP90AA1, SNX7, NAMPT, MRPL18, C1S, NRCAM, MAFG, SLC39A14, VPS35,
ZNF654, ATG3, SLC35G2, CHRNA3, EPB41L4B, WSB1, MAFF, NRN1, SMPDL3A, KLF4, MAF, HPGD, PCDH9, LHFPL2, LRRFIP1, RGS13, SLCO4A1, HIGD1A, TSC22D2, PSMA7, ATP1B3, RRAGD, PPA1, ITGA6, FDX1,
BRCA1, RBM34, VPS4B, CD55, ID3, RABGGTB, TPD52, TXNL1, MAPK6, GMFB, PFDN4, MCM2, PPIF, CA2, PUDP, H2AC6, RNF13, OAS1, MXRA5, VILL, GRK5, EGR2, L1CAM, COQ10B, CKS2,
MMP12, CALCA, CDKN1C, HSPD1, ASPA, CNTN1, CYB5R2, KLF5, KLF6, ANKRD12, MUC13, SLC25A46, CCL19, BBX, SP110, MS4A1, IER5, DUSP5, NNMT, CCL21, RAB5A, CIDEC, TFF1, DUSP3, ZG16,
RRAGC, ATP10B, MARCHF3, CHP2, MGLL, CRISPLD2, HOMER1, RPS27L, MYOT, COL3A1, RNF128, WARS1, MAN2A1, KLF9, MEP1A, GPRC5A, HSPB8, IQGAP2, C3orf52, SLC19A2, EGR3, LMBRD1, IRS1, HHEX, ATP6V1A

Set: DNAJC16
DnaJ (Hsp40) homolog, subfamily C, member 16.  (NCBI Entrez Gene Database, 23341)
Link: https://ncbi.nlm.nih.gov/gene/23341
